Organism: Homo sapiens
Source: Enrichr library LINCS L1000 Chem Pert
Set type: genes differentially expressed after treatment with a drug or compound
Resource: https://clue.io/

Up-regulated or higher (82):
ACSF2, ADCK2, ADCYAP1R1, AIMP1, AKTIP, APEH, ARHGAP28, ARHGEF10, ARHGEF16, ARL2BP, ARMCX6, ASAP2, ATG3, ATP2B4, ATP8B2, ATXN2L, B9D2, BMP15, C1orf56, CACNG4, CACNG5, CCR1, CD200, CD84, CDKL3,
CEP85, CLN8, CLTB, CLU, COL4A3, CR2, DECR2, DNAI2, DR1, DTNA, EIF4E, ENSA, EPB41L1, FGA, FOXM1, GM2A, HAVCR1, HTATSF1, IER3IP1, IL22RA1, KCNK10, KIF15, KLHL35, KLK10, KRT16,
L1CAM, LAMA1, LPAR2, MIA2, MLNR, MMP1, MOCS2, NCKAP1, NEUROG3, NOL7, NPR2, NRXN2, P2RY2, PATJ, PDE4DIP, PIGF, PPFIBP2, PPIA, PPP1CA, PPP6R1, PRKCI, SLC29A1, SMYD3, SPINK2, SRC,
TERF1, THAP12, TMEM144, WASHC3, WFDC8, XYLB, ZRSR2

Down-regulated or lower (152):
ABCA2, ABCG1, ACAN, ACAT2, ACTG1, ACTN4, ADAM22, ADAM5, ADAMTS9, ADAMTSL3, ADM, ADRB2, ADSL, ADSS2, AMIGO2, ANG, ANXA11, APOE, AQP1, ARFGEF1, ARHGEF9, ARID4B, ATN1, ATP2B2, B4GALT1,
B4GALT4, BACE2, BECN1, BSPRY, C2, C2CD2, CA5BP1, CALCOCO1, CALCRL, CASP3, CASP7, CAV1, CCL5, CCL7, CD163, CD86, CDC14B, CDKN2A, CEP83, CERS4, CLUL1, CNGB3, COASY, COL4A1, COPS8,
CRLF2, CTAG2, CXCR3, CYP4A11, DBP, DDX28, DECR1, DEDD, DENND3, DLG3, DMP1, DNAJC12, DNAJC4, DOCK6, DUSP4, EDA, EFNA4, EHMT1, EIF1, ELF4, EMC9, ENPP1, EPHB3, EPS8, ESR1,
ETS2, EXTL1, FAM13A, FAM163A, FBXW10B, FLT1, FRY, FRZB, GABRE, GALNT1, GATA3, GLI2, GNG10, GSTZ1, GYG2, GYPB, H3-3B, HADHB, HDC, HEXIM1, HGFAC, HIKESHI, HMBS, HNRNPH2, HSD17B2,
IL15, INPP1, JADE2, KAZN, KHDC4, KXD1, LAMA3, LINC00588, LSR, MAPKAPK5, MAPKBP1, MIF, MNAT1, MRPS16, MRPS2, NFE2L2, NPBWR2, NPRL2, NRIP1, OXA1L, PAK6, PGRMC1, PIN1, PLA2G4A, PMP22,
PRB1, PROM1, PSME2, PYGL, RAB3GAP1, RAI14, RARB, RBM15B, RBM6, RFC2, RIPOR1, RSRP1, RXYLT1, ST3GAL6, TAF4, TGFB2, TIMM17B, TMEM109, TMEM132A, TOMM70, TPD52L2, TSPAN4, TXNL4B, UFM1, USP1,
ZNF512B, ZNF586

Gene list: CPC006 NCIH508 6H-thioridazine hydrochloride-10.0
